Gene list: ENO2
Species: Homo sapiens
Database: Harmonizome dataset CM4AI KOLF21J CRISPRi Gene Perturbation Atlas
Description: enolase 2 (gamma, neuronal). This gene encodes one of the three enolase isoenzymes found in mammals. This isoenzyme, a homodimer, is found in mature neurons and cells of neuronal origin. A switch from alpha enolase to gamma enolase occurs in neural tissue during development in rats and primates. [provided by RefSeq, Jul 2008] (NCBI Entrez Gene Database, 2026)
Set type: gene perturbation
Association: gene-gene perturbation associations by differential expression of gene A following perturbation of gene B
Measurement: gene expression by RNA-seq

Increased expression (247):
NAPSA, SOX18, SLC4A9, TNFSF15, GSTM5, TMEM191B, GJB4, LRRC56, KCNJ4, FAM90A1, OLIG2, PON1, FABP1, TMEM176A, TNFRSF13B, FGF21, PARP3, UCN, SLC5A8, SLC26A9, IZUMO3, ZNF208, SDR9C7, IGFL2, NEU4,
FABP2, CPLX4, CPLX1, CPLX3, MPP4, INTS2, OIT3, LVRN, HIC1, RNASE6, FAM81B, AVP, DDX27, MUC20, MYOM2, ADGB, BIRC3, ZNF555, C9orf152, GMFG, KHDC3L, TMEM82, OC90, LRRC61, PSD2,
SPATA31G1, WNT16, SPATA22, ARMCX5-GPRASP2, ABCA8, KL, NDP, SYT15, ZBTB20, ASIC3, FRK, PAPOLB, ELOVL3, LTB4R2, LITAFD, MINDY4B, AKR1C8, ECPAS, H2BC1, NECTIN4, ALDOB, GBP6, RAG1, TYROBP, TAS1R2,
VCX3A, OR2A5, PVRIG, PPP1R15A, FAM153A, SLC22A10, SLC22A16, NRN1, AGTR1, LY86, MYBPHL, ACTL8, IL12RB1, PCDHA3, RGS21, CCR7, PIWIL1, C1QL4, MIP, NHLRC4, LRIT3, AMHR2, PTGDR2, CLDN5, NYAP2,
KRT222, APOC2, OR9Q1, CMTM5, CHRFAM7A, SMYD1, FCN1, CCL17, AEBP2, PRSS55, CARD6, P2RX2, CATIP, ABCA10, PLGLB2, MLIP, C11orf16, UGT2B17, GML, CXCR6, HHATL, SYNE3, GPR12, EBLN1, EXTL1,
RGSL1, OXGR1, HBE1, CDHR5, EBF2, TP53AIP1, ALAS2, UGT2B15, OR52K1, SLC7A4, FBXL22, C4BPA, SLC38A8, DCT, IL33, CDCP2, RBBP8NL, OR4M2, NKX6-1, ASCL1, SERPINB7, KRT39, TTC24, C22orf31, DMRTB1,
IRX1, OR4D2, TSPAN19, GATAD2B, ROM1, FITM1, FSHR, HHIPL2, GLT6D1, AMPD1, RNF207, CCL27, DLX3, AQP1, APOL6, ANKRD2, APOL3, CGA, NPC2, ADAM33, MBTPS2, SWT1, GPR20, GSTA4, GOLGA8N,
CFAP45, CATSPERB, ANKDD1B, TPGS2, HSPB2, BTLA, KLHDC8A, EIF2B4, LAMB1, GSDMA, SDHAF4, PHB1, CHRNB4, SPRING1, TPPP, RABGGTA, TIPE3, TP53RK, HSPA1L, ZNF736, TMEM167B, N4BP3, EML5, SON, SUGP1,
GUCA1B, LCN2, THAP1, ACADVL, SEPHS2, MRPL40, SMARCC1, SLC9A1, GATAD1, YPEL1, POU5F2, PAK2, RAB4B, MAPK7, ELP4, RPS20, SLC35E3, ZBTB7A, CCDC86, VWA8, TP53INP1, STMN2, ZNF768, TOP6BL, STARD7,
TMX1, SFR1, MED12, HLA-DMA, UTP15, SLC25A14, ADGRD2, PALM2AKAP2, TAFA5, SEC13, REPS2, SMAD4, SOX3, CNFN, BICD2, ZNF830, HMGN4, PIR, SLC25A26, RABEP1, NPIPB7, SALL3

Decreased expression (118):
H4C6, LGR6, MAP2K6, FAM181B, LOC105378220, ZNF138, CDK5RAP2, MRPL13, MOGS, NLRP2, U2SURP, GDF3, SLC24A4, CCP110, PWWP3B, ZNF317, ALG10, ANKRD42-DT, PRR22, C17orf78, LPP, CHRNA10, EYA3, RASSF6, BHLHE40,
MEIOSIN, CFAP141, NSG2, PDF, PDPK1, MTMR11, CXCL14, NR1I2, CALCA, CD19, PDIA4, DUSP10, HBA1, ASB14, FOXP3, CYSLTR1, EFCAB9, TIGD3, NODAL, KISS1, KCNC2, SDS, RAD9B, SORBS3, CDCA4,
ELMO1, ZNF234, SPP1, HCK, N4BP2, ATAD3B, PIK3CA, KANK2, TRAPPC14, CACNB3, SIX1, TMPRSS11E, SYTL3, ARPC1A, MORN4, DLST, NOSTRIN, PFDN2, SUPT20H, CNOT4, CRLF1, PIN4, RPA3, GPR158, MPLKIP,
ATXN1, CCNG1, RHBDL3, C22orf15, MPHOSPH10, EVL, TP53BP2, POP7, RPL5, ADAMTS10, NOL3, GTF2H4, HJV, SAPCD1, MYO18B, LRRC4C, LRFN5, NAPEPLD, PCF11, RASSF1, FAM91A1, SRP68, SDF2, ZMYND11, FAM124B,
B3GALT1, IDI1, KLF4, LINC02560, HDAC9, TOP1MT, NEURL1B, EIF4EBP1, ABCA5, APOC1, BAIAP2L1, CYB5R4, SGMS2, NUSAP1, RP9, TRIM34, MACROH2A1, SLC6A8
